Organism: Homo sapiens
Source: CM4AI KOLF21J CRISPRi Gene Perturbation Atlas, Harmonizome

Up-regulated genes (227):
ABCA12 ACP4 ACSBG2 ACTC1 ACTL8 ADAD2 ADH1A AMER3 ANGPTL4 ANGPTL5 ARMC3 ART1 ASB15 ASCL3 ATOH1 ATOH7 B3GNT5 BEAN1 BLZF1 C10orf90 C11orf87 CA8 CATSPERD CCDC190 CCL27
CD226 CD300E CDH15 CEACAM6 CETP CFAP99 CGRRF1 CHI3L2 CNGB1 COL17A1 COL20A1 COMMD2 CRYGA CRYGS CSAG2 CWH43 CXorf58 CYP1A2 DAO DAW1 DDX60 DERPC DES DIO1 DNAI7
DPF3 DPYSL5 DSTYK DUXA EED EFTUD2 ELOVL3 ELSPBP1 ENPP2 ERFL ERVW-1 ETV2 EZHIP F2 FAM151A FAM161B FAM90A26 FANCE FGD2 FYB1 GABRB2 GABRR1 GCNT7 GJB5 GJC2
GLT8D1 GLYATL1B GNG5 GNG8 GPR146 GPR179 GRIN2C HBM HEPACAM HLA-DOB HMBS HMX3 HSF4 IFI35 IGHMBP2 IGSF8 IHH IL1R2 IL1RAPL1 IL21R IL26 IRAK1BP1 IRX4 IRX5 ITGAM
ITGBL1 KCNS1 KIF2B KL KRT222 KY LMOD2 LMOD3 LMX1A LOC102723564 LOXHD1 LRRC73 LSS LTA LTK MAGIX MAPK11 MARCHF5 MCHR2 MEIKIN MEIOSIN MINAR2 MMP20 MOGAT3 MPL
MPO MRLN MROH2A MTHFS MTMR11 NAP1L1 NDUFC1 NLRP6 NUTM2F NWD2 OLFML1 OR8B3 PABPC4L PCDHAC2 PDE1B PDK4 PDYN PHTF2 PI3 PIWIL4 PLEK PNLIPRP2 PPEF2 PPP1R14D PRB3
PRDM1 PRH2 PRSS33 PSCA PTGDS PTGS1 QDPR QRFP RAP1GAP RCAN3 RDH14 RGSL1 RIIAD1 RLN3 RNF148 ROPN1B S100Z SCGB1A1 SCGN SCNN1D SCX SDSL SELENOV SH3YL1 SHOX2
SIL1 SLC16A7 SLC31A2 SLC35D2 SMYD1 SNAI2 SPAG7 SPP2 SSTR5 ST8SIA1 STH STMND1 SUDS3 SYN1 TBC1D17 TBC1D22B THSD8 TLE1 TMEM132C TMEM176B TMEM191B TMEM234 TMEM235 TMEM25 TNFRSF4
TPX2 TRIM24 TRPM8 TSSK3 TTC36 TTLL1 TTLL8 TUBA4B TUBB4B VSIG10L2 VSX2 VWC2L WBP2NL WDR33 WDR6 WFDC13 WFDC9 WNT8A YIPF7 ZBTB16 ZBTB42 ZFP57 ZNF358 ZNF593OS ZNF705A
ZNF705D ZP3

Silenced gene: ERCC8
